Organism: Homo sapiens
Source: Harmonizome dataset CM4AI KOLF21J CRISPRi Gene Perturbation Atlas
Set type: gene perturbation
Association: gene-gene perturbation associations by differential expression of gene A following perturbation of gene B
Measurement: gene expression by RNA-seq

Increased expression (250):
SBK3 BTC PCDHB9 MBLAC1 HES3 TNNT3 UNC13C KRT23 MRPL53 CCDC68 GJA10 NANOS2 CELF6 SLC46A2 GJA4 HLF MYBPHL FGF21 MAP3K7CL SLC5A7 AKAP14 AP5S1 GPR55 ALOX15 TMEM100
UCP1 CSTL1 DLL4 LONRF3 TREML1 BHMT2 ACOT12 MPO PRDM16 PTGS1 CYP27B1 TPPP TCP11 YY2 MEIKIN MANSC4 NFAM1 MFAP5 WLS MYOM3 TRPV6 IGFL3 C3orf22 C2orf80 GLRA3
NWD2 NDRG1 CIMAP2 KRT86 PKD2L1 SMLR1 PROX2 PAPOLB MYPN WNT16 XKR7 SPATA22 FAM228A ADGRG7 ROPN1B CES4A SPATA31H1 C17orf113 LOC124903233 H3C14 CFAP157 CCDC187 DNAI7 DEPP1 MYOCOS
CCN3 OR2F2 OSTN CSF2 CYP2F1 ERVFRD-1 ZBTB16 PTPRC PCDHA2 SLC35D3 TBX20 SCARA5 SLC22A14 SLC22A16 IDO2 MSX2 SCRT1 ASIC3 LGSN GDF9 PNPLA1 CELA2A CLDN22 FAM186A C1QL2
SLC9A2 SH3TC2 WEE2 LHX6 IL21R WNT7B GAL3ST2 RPA4 SLC25A34 DUSP26 PFN4 IL11 TTBK1 REG1A C17orf107 PMP2 HTR2A PAG1 SUN3 ABI3 KISS1 CTRB1 FNDC9 SEBOX RESP18
FOXF2 ADGRA1 NKX6-2 CTAGE15 ADAM2 GP5 HMGCS2 DYDC1 RGS11 KCNF1 SLC6A12 ALDH3B1 PCDHGA3 NEUROG1 GJB6 PPEF2 ACSBG2 LANCL3 NLRP3 OR52N4 RAB6C MZB1 IRX5 SIGLEC11 NPC1L1
OR6B1 CTSF CD22 FXYD2 IDI2 BCL2A1 PANO1 OCM MMP10 MLC1 ITPKA LAMP5 C10orf105 ZBED6 GTF2A1L SAMD5 CD8B C8B VMO1 ANKRD2 GALNTL5 GRAPL ST18 TGM6 ITGA11
NUTM2D KCTD21 SMAD9 C1orf53 SEMG1 SAPCD1 ZNF701 TSSK3 ELF1 MAT2B ZCWPW1 CWF19L1 PALLD CSGALNACT1 H2BC13 CMKLR2 UBALD2 XK C17orf114 SPMIP6 SLC38A8 PCDH8 OR1F1 TMPRSS11A IGFBP7
GADL1 MYT1L XKR9 SPRYD4 MAGEL2 HERC3 FAM199X CDH8 PEX11G HSPA12A NBPF15 KYAT3 IFIT2 CFAP47 C4orf50 PWWP2B PPP6R3 BMPR2 GRIA4 RCN3 LAG3 FBXW10 APLF PRMT6 OCEL1
RCN2 ACTA2 ADAM8 SLC60A2 KIDINS220 ROCK2 LZTFL1 IGF2BP1 RPP30 KANSL1 MOAP1 NUDT19 SPATA45 FST WNK2 ARL6IP5 NSD2 MBOAT2 MBNL1 NELFE COL9A1 PIGG PDS5A TIMM17B QKI

Decreased expression (132):
- IRX3 (iroquois homeobox 3)
- VSTM2B (V-set and transmembrane domain containing 2B)
- GPR22 (G protein-coupled receptor 22)
- AMIGO1 (adhesion molecule with Ig like domain 1)
- SRRM5 (serine/arginine repetitive matrix 5)
- LCN15 (lipocalin 15)
- NPIPB15 (nuclear pore complex interacting protein family member B15)
- COL11A2 (collagen type XI alpha 2 chain)
- MROH6 (maestro heat like repeat family member 6)
- IDUA (alpha-L-iduronidase)
- CD177 (CD177 molecule)
- TBC1D21 (TBC1 domain family member 21)
- DAND5 (DAN domain BMP antagonist family member 5)
- RAMP1 (receptor activity modifying protein 1)
- PLIN1 (perilipin 1)
- ISLR2 (immunoglobulin superfamily containing leucine rich repeat 2)
- ADRA1D (adrenoceptor alpha 1D)
- WNT5A (Wnt family member 5A)
- FBXL22 (F-box and leucine rich repeat protein 22)
- ART4 (ADP-ribosyltransferase 4 (inactive) (Dombrock blood group))
- LHX8 (LIM homeobox 8)
- ESR1 (estrogen receptor 1)
- IL16 (interleukin 16)
- LTB (lymphotoxin beta)
- SPATA16 (spermatogenesis associated 16)
- ESPNL (espin like)
- ALOX12B (arachidonate 12-lipoxygenase, 12R type)
- SPATC1 (spermatogenesis and centriole associated 1)
- SDR42E2 (short chain dehydrogenase/reductase family 42E, member 2)
- LTC4S (leukotriene C4 synthase)
- HRH1 (histamine receptor H1)
- ALK (ALK receptor tyrosine kinase)
- EGFLAM (EGF like, fibronectin type III and laminin G domains)
- MAGEA4 (MAGE family member A4)
- SLC46A1 (solute carrier family 46 member 1)
- SPEF1 (sperm flagellar and cilia associated 1)
- CFAP44 (cilia and flagella associated protein 44)
- PARVB (parvin beta)
- JPH4 (junctophilin 4)
- SMAD4 (SMAD family member 4)
- ACTG2 (actin gamma 2, smooth muscle)
- BAAT (bile acid-CoA:amino acid N-acyltransferase)
- DXO (decapping exoribonuclease)
- CBFA2T3 (CBFA2/RUNX1 partner transcriptional co-repressor 3)
- STX3 (syntaxin 3)
- PCDHB3 (protocadherin beta 3)
- PTH2 (parathyroid hormone 2)
- APOBEC3C (apolipoprotein B mRNA editing enzyme catalytic subunit 3C)
- GLI3 (GLI family zinc finger 3)
- ACTRT3 (actin related protein T3)
- ZMYM5 (zinc finger MYM-type containing 5)
- TRAPPC3 (trafficking protein particle complex subunit 3)
- FAIM (Fas apoptotic inhibitory molecule)
- CXCL17 (C-X-C motif chemokine ligand 17)
- ZMAT2 (zinc finger matrin-type 2)
- PDCD10 (programmed cell death 10)
- AGTPBP1 (ATP/GTP binding carboxypeptidase 1)
- TTC39B (tetratricopeptide repeat domain 39B)
- TRAPPC14 (trafficking protein particle complex subunit 14)
- SPDYE21 (speedy/RINGO cell cycle regulator family member E21)
- STX7 (syntaxin 7)
- DEF6 (DEF6 guanine nucleotide exchange factor)
- GRWD1 (glutamate rich WD repeat containing 1)
- STX1A (syntaxin 1A)
- PTPRO (protein tyrosine phosphatase receptor type O)
- ANKRD7 (ankyrin repeat domain 7)
- GALNTL6 (polypeptide N-acetylgalactosaminyltransferase like 6)
- SLC7A11 (solute carrier family 7 member 11)
- CSF1 (colony stimulating factor 1)
- STX5 (syntaxin 5)
- GLI2 (GLI family zinc finger 2)
- TOR2A (torsin family 2 member A)
- LNPK (lunapark, ER junction formation factor)
- BTBD9 (BTB domain containing 9)
- UQCRHL (ubiquinol-cytochrome c reductase hinge protein like)
- YPEL2 (yippee like 2)
- NPC2 (NPC intracellular cholesterol transporter 2)
- OR2A42 (olfactory receptor family 2 subfamily A member 42)
- GABRB2 (gamma-aminobutyric acid type A receptor subunit beta2)
- ZNF326 (zinc finger protein 326)
- TXK (TXK tyrosine kinase)
- SET (SET nuclear proto-oncogene)
- CDK13 (cyclin dependent kinase 13)
- ZNF91 (zinc finger protein 91)
- NIPSNAP2 (nipsnap homolog 2)
- ANXA11 (annexin A11)
- EML4 (EMAP like 4)
- CHTOP (chromatin target of PRMT1)
- MEF2A (myocyte enhancer factor 2A)
- IFT52 (intraflagellar transport 52)
- TMEM184B (transmembrane protein 184B)
- WDSUB1 (WD repeat, sterile alpha motif and U-box domain containing 1)
- CADM4 (cell adhesion molecule 4)
- DCAF1 (DDB1 and CUL4 associated factor 1)
- MALL (mal, T cell differentiation protein like)
- TAX1BP3 (Tax1 binding protein 3)
- HAPLN4 (hyaluronan and proteoglycan link protein 4)
- SNX30 (sorting nexin family member 30)
- TERF2 (telomeric repeat binding factor 2)
- SAMHD1 (SAM and HD domain containing deoxynucleoside triphosphate triphosphohydrolase 1)
- PLXDC2 (plexin domain containing 2)
- PDE7A (phosphodiesterase 7A)
- GNG12 (G protein subunit gamma 12)
- MGST3 (microsomal glutathione S-transferase 3)
- CTSK (cathepsin K)
- DCBLD2 (discoidin, CUB and LCCL domain containing 2)
- RBBP6 (RB binding protein 6, ubiquitin ligase)
- FAM120AOS (family with sequence similarity 120 member A opposite strand)
- ACAP2 (ArfGAP with coiled-coil, ankyrin repeat and PH domains 2)
- IFRD2 (interferon related developmental regulator 2)
- RANGRF (RAN guanine nucleotide release factor)
- DOCK1 (dedicator of cytokinesis 1)
- MYH14 (myosin heavy chain 14)
- RHBDD2 (rhomboid domain containing 2)
- KAT6B (lysine acetyltransferase 6B)
- EML1 (EMAP like 1)
- ACTB (actin beta)
- CARD19 (caspase recruitment domain family member 19)
- XNDC1N (XRCC1 N-terminal domain containing 1, N-terminal like)
- BKGD (beta-keto-L-gulonate decarboxylase)
- IER5 (immediate early response 5)
- WDR31 (WD repeat domain 31)
- WWOX (WW domain containing oxidoreductase)
- NBPF12 (NBPF member 12)
- RCE1 (Ras converting CAAX endopeptidase 1)
- RFX8 (regulatory factor X8)
- LSM8 (LSM8 homolog, U6 small nuclear RNA associated)
- PSMG1 (proteasome assembly chaperone 1)
- MYOZ1 (myozenin 1)
- TDRD3 (tudor domain containing 3)
- NEURL4 (neuralized E3 ubiquitin protein ligase 4)
- ZNF652 (zinc finger protein 652)

Set: RNF31
ring finger protein 31. The protein encoded by this gene contains a RING finger, a motif present in a variety of functionally distinct proteins and known to be involved in protein-DNA and protein-protein interactions. [provided by RefSeq, Jul 2008] (NCBI Entrez Gene Database, 55072)
